Organism: Rattus norvegicus
Source: Enrichr library DrugMatrix
Set type: genes differentially expressed in rat or human cells and tissues after a compound
Resource: https://ntp.niehs.nih.gov/drugmatrix/

Up-regulated or higher (292):
Abra, Abtb2, Acadvl, Acta1, Adam10, Adamts1, Adamts9, Adora3, Adprs, Adsl, Aifm1, Akap4, Akr1a1, Aldh6a1, Alpk3, Anp32e, Armc10, Arrdc2, Asic3, Atf3, Atp1b1, Atp5f1a, Atp5f1c, Atp5f1d, Atp5mc1,
Atp5mc3, Atp6v1c1, Baat, Babam1, Bach1, Bag3, Baiap2, Banf1, Bsg, Btg2, Bzw1, C1qbp, C20h6orf136, Calm3, Capn15, Card19, Cav1, Cavin3, Ccdc47, Ccng1, Cdc42ep4, Cdh13, Cdkn1a, Churc1, Cisd1,
Clcn1, Coa5, Col5a1, Col6a1, Col6a3, Cox14, Cox6a2, Cox8b, Cpne3, Cryab, Csde1, Csrp3, Cyp4b1, Dab2ip, Dapk1, Ddc, Ddx24, Ddx27, Dennd5a, Depp1, Dlat, Dot1l, Dram2, Dus1l, Dusp2,
Dusp7, Dync1li2, Ece1, Echs1, Eef1g, Egln1, Ehd4, Eif4g2, Eif5, Enc1, Esam, Esd, Etfb, Ets2, F3, Fam107a, Fam111a, Fam162a, Fech, Fhl1, Fitm2, Foxa3, Gadd45a, Galnt2, Gatad2b,
Gbe1, Glod5, Glul, Gnb1, Golga4, Gpcpd1, Gpihbp1, Hadhb, Hal, Hand1, Hbs1l, Higd2a, Hip1, Hk1, Hmga2, Hmgn1, Hnrnpk, Hrk, Hspb6, Igfbp6, Inhbe, Iqsec2, Isg20l1, Itga7, Itgb1,
Ivns1abp, Kcna5, Klc1, Klf9, Kmt2b, Kmt5c, Lamtor2, Lmcd1, Lmod2, LOC690109, Ltbp4, Mag, Man1c1, Map2k5, Marcksl1, Med1, Mfge8, Mgp, Mrpl43, Mrps18b, Mrps5, Mtch2, Myadm, Napa, Ndufa3,
Ndufa5, Ndufaf8, Ndufb11, Ndufs2, Nexn, Nlgn2, Nptxr, Nrbp1, Nrep, Oxa1l, P2rx5, Pabir1, Pacsin3, Pcbp1, Pcsk7, Pde4dip, Pdk4, Pdlim1, Pdlim3, Pdlim5, Pecr, Penk, Per1, Perp, Pgap6,
Pkd2, Pkn1, Plcd1, Plcg1, Plec, Plekha1, Plxnb1, Pmpca, Pnpla2, Podxl, Pola2, Polr2c, Popdc2, Ppp1r18, Ppp1r3c, Ppp2ca, Ppp2cb, Prph, Prpsap2, Psma1, Psmc2, Psmd2, Psmd3, Pth2r, Pts,
Pxdn, Pxmp2, Qki, Rab4a, Rai14, Ramp2, Rapgef5, Rbm3, Rbm8a, Resf1, Rhoc, Rnasek, Rnf10, Rock2, Rpl6, Rtl8a, Rtn1, S100b, Samm50, Sdhb, Sdhd, Sec11a, Sema6b, Septin2, Sert1,
Sertad1, Sesn1, Slc25a4, Slc2a4, Slc6a18, Slc7a9, Slpi, Snrpb, Snw1, Sorbs2, Sparcl1, Spry1, Spsb1, Sptbn1, Srsf5, Stat3, Stmp1, Suclg1, Dst, Sumo3, Tacr1, Tcea3, Tceal8, Tcf4, Tcp11l2,
Tfrc, Thada, Timm17a, Timm8a1, Timp4, Tmed10, Tmem134, Tmem147, Tmem252, Tmem65, Tnfrsf12a, Tnfsf12, Tns1, Tob2, Tomm20, Tpm1, Tpm4, Trak2, Trim63, Trim72, Tsc22d1, Tsc22d4, Tsen34, Ttn, Txnip,
Ube2b, Usp2, Usp28, Usp5, Vamp2, Vdac2, Vps51, Wbp2, Wdr1, Wipf3, Xirp1, Ybx3, Ywhag, Zeb1, Zfp36, Zfp638, Zfp787

Down-regulated or lower (308):
Igfbp5, LOC100910973, Tmem80, Cox5a, Rps15, Nr0b2, Cog3, Sulf2, Slc4a3, Fbxw5, Snrpel1, Slc12a7, Arhgap21, Atp5pb, Rangrf, Ntmt1, Wsb2, Gpx3, Rsl1d1, Rabl6, Swi5, Xpo7, Pgm2, Mrps30, Atp2b1,
Sod1, Ndufa10l1, Eif4e, Pdia3, Pdk1, Mpc1, Use1, Ppif, Gclm, Hhatl, Selenof, Casq2, Rpl12, Nptn, Nfe2l2, Selenop, Rps6, Dyrk2, Pacc1, Kgd4, Otud4, Crat, Polr2f, Pfdn5, Sox18,
Cox7a2l, Mrps9, Rps19, Afg3l2, Rxrg, Ppp1cc, Flna, Acads, Tie1, Rps20, Phpt1, Tmpo, Selenbp1, Chchd3, Trex1, Acadm, Slain2, Actn2, Nek7, Pgam1, Rps11, Idh3g, Git1, Ltap1, Rgs5,
Irf7, Alas2, Pttg1ip, Hadh, Bmal1, Rpl39, Camk1, Pfkm, Bckdhb, Ndufv2, Ola1, Mrpl16, Tpm2, Mlip, Tmem256, Rps10, Nedd8, Ergic1, Nme2, Tspan12, Rps3a, Dcn, Tfam, Rpl10, Trak1,
Sh3bgr, Cd36, Btbd1, Cpd, Timm13, Vim, St3gal5, U2surp-ps1, Sdcbp, Nomo1, Pnrc1, Fblim1, Pgk1, Dnajc15, Tle5, Rps8, Hikeshi, Tbca, Ankrd10, Trim35, Eln, Sparc, Tmem204, Pccb, Ldhal1,
Cpt2, Tuba1b, Maf1, Tyrobp, Dlc1, Nnt, Cxxc5, Prr5l, Mrps23, Cs, Irf2bpl, Tppp3, Anxa1, Arl2bp, Zfp142, Hspe1, Bola3, Tagln, Ibsp, Ndufb10, Ywhah, Mdh1, Itgb1bp2, Klf4, C1qa,
Uqcrc2, Prdx1, Plaat3, Mtus1, Rack1, Gstp1, Apoe, Btf3, Ccdc141, Lzts2, Mcrip2, Atp5mc2, Pmp22, Kdelr1, Miga2, Retsat, Eci3, Tmed9, Raly, Lamp1, Hspa8, Serpinh1, Dusp3, Mpst, Kmt5a,
Ak3, Zfp36l1, Mavs, Cops2, Rrad, Mrpl28, Dmac2, Luc7l2, Fabp4, Slc35f5, Mgat3, Jtb, Araf, Asb8, Lgals3bp, Rsad2, Selenow, Guk1, Hmgn3, Me3, Ppp1cb, Cops9, Inpp5a, Dynll1, Mfn2,
Bola1, Kank1, Obscn, Furin, Cd74, Txn1, Fth1, Mlycd, Acadl, Smad5, Spop, Atp5mf, Clns1a, Sln, Cidea, Rps17, Alas1, Gpc1, Pklr, Rhoa, Rpsa, Prdx2, Isca1, Cops6, Ybx1,
Vps29, Prkar1a, Pitrm1, Wdr13, Gja1, Timm10, Nudt7, Psme1, Tgm2, Rtcb, Acot13, Sccpdh, Pdk2, Arl6ip5, Ccl6, Ldha, Egln3, Myl3, Phlda3, Rpl32, Pcca, C1qb, Hspa5, Ldhb, Ccdc80,
Isoc2b, Rpl10a, Rnase4, Fahd2a, Atp5po, Nsa2, Akr1b1, Mdh2, Rpl23, Calm2, Urod, St3gal6, Ivd, Echdc2, Mccc1, Ppfibp1, Ugp2, Cox7b, Rbis, Grpel1, Bzw2, Snrnp27, Mrps35, Ap1s2, Dhrs7c,
Psmb3, Mrpl27, Ndufb8, Ndrg4, Alkbh3, Myh11, Tmem38a, Sox4, Tpd52l1, Ndufaf3, Actr10, Mmp14, S100a4, Ran, Acaa2, Stt3b, G0s2, Slc38a2, RGD1561181, RGD1564906, Gtf2b, Mtarc2, Sorbs1, Slc25a20, Dstn,
Tspan3, Pacsin2, Cpt1b, Coq3, Lrpprc, Tmem14c, Tmem41a, Apoo

Gene list: Tranilast-300 mg/kg in CMC-Rat-Heart-3d
